Organism: Homo sapiens
Source: Enrichr library FANTOM6 lncRNA KD DEGs
Set type: genes differentially expressed after knockdown, knockout, mutation or overexpression of the named gene
Resource: https://fantom.gsc.riken.jp/6/

Up-regulated or higher (345):
ABCA7, ABCD1, ABHD14A-ACY1, ACP2, ACP3, ACY1, ADAMTS1, ADAMTSL4, ADIRF, AGAP11, ALAD, ALDH3A2, ALDH4A1, ALDH9A1, ALDOC, AMIGO2, ANKRD37, APBB3, APOBEC3C, ARG2, ARID3A, ARSD, ASS1, ATF3, ATP6V1E2,
B4GALT7, BACC1, BBLN, BCAT2, BCL10, BCL6, BEND6, BEX4, BMP4, BSCL2, C17orf100, C1orf115, C8orf58, CA11, CA5B, CCL26, CCN2, CDC37L1, CDKN1A, CDKN1C, CDKN2B, CES2, CFAP68, CHMP2A, CHST7,
CLCN3, CLU, CNBD2, COMTD1, COQ8A, COX7A1, CPA4, CRABP2, CTC1, CTH, CUL7, CYB5R1, CYSTM1, DCUN1D3, DCXR, DDB2, DDRGK1, DGCR6, DNAAF19, DNAJB9, DNAJC4, DORIP1, DUSP6, DYNLT3, DYRK1B,
ECH1, EFNB1, EIF4A2, EML2-AS1, EMX2OS, ENC1, EPS8L2, ERCC5, EREG, ERG28, ERN1, ESM1, F2RL1, FABP3, FABP4, FADS1, FAM162A, FAM167B, FAM187A, FAXDC2, FBXL15, FBXL8, FBXO2, FDXACB1, FDXR,
FGF11, FIBCD1, FIBIN, FILIP1L, FJX1, FLRT3, FUOM, FZD4, FZD8, GABARAPL1, GADD45A, GASK1B, GCAT, GCHFR, GDF15, GHDC, GJD3, GM2A, GMIP, GNAI1, GPRC5A, GXYLT2, H2AJ, HERPUD1, HLA-E,
HOXA11, HOXA6, HSD17B2, HSPA2, HSPB2, HSPB2-C11orf52, HTR1B, IER3, IL31RA, ILRUN-AS1, INKA2, INMT, INMT-MINDY4, INPP5K, ISCU, ISG20, ISL1, ISM1, ISYNA1, JMJD1C-AS1, JUP, KCND1, KCNN2, KRT18, KRT19,
LAGE3, LARP6, LINC00665, LINC01023, LINC02762, LINC03011, LIPA, LOC101927727, LOC105369209, LOC105371348, LPIN3, LRATD1, LRATD2, LRRC17, LRRN4CL, LXN, MAP1LC3A, MAP3K7CL, MAPKBP1, MID1IP1, MIF4GD, MINDY1, MIR3189, MKNK2, MMP15,
MMP17, MTUS1, MXD4, MXI1, NAPRT, NDUFC1, NEFM, NFE2L1, NHERF1, NMB, NME3, NNMT, NOL3, NR1H3, NR4A2, NUDT14, NUPR1, OCEL1, OGFRL1, OLFML3, ORAI3, ORMDL2, P4HA1, PCSK9, PDCD4,
PDE5A, PDLIM2, PDP2, PDRG1, PEG10, PERP, PGAP2, PGPEP1, PGRMC1, PHLDA2, PHLDB2, PHYHD1, PIDD1, PIK3IP1, PIP4K2C, PIP5KL1, PLA2G3, PLAT, PLCD1, PLCD3, PLCD4, PLCXD2, PLD1, PLSCR4, PMAIP1,
PNRC1, POLD4, POLM, PPP1R3C, PPP3CA-DT, PPT2, PPTC7, PRDM1, PRDX5, PRELP, PRKAB2, PRNP, PROCR, PRSS35, PSORS1C1, PTGS2, PTX3, PYCR1, RAET1G, RAPGEF3, RASL11A, RDH5, RENBP, RETSAT, RGL1,
RHOF, RILP, RILPL2, RINL, RN7SKP11, RND3, RNF139, RNF41, ROBO4, RPL13AP20, RPP25L, RPS28, RRAGB, RWDD1, S100A3, SAT1, SBDSP1, SBF2-AS1, SDHAF1, SEMA3B, SESN1, SESN2, SFXN3, SGK1, SGTB,
SHISA4, SLC16A4, SLC16A5, SLC1A1, SLC25A30, SLC29A3, SLC2A12, SLC35A2, SLC45A1, SLC46A3, SLC66A1LP, SLCO4A1, SLFN5, SMIM10, SMIM10L1, SMIM29, SMIM3, SMPDL3A, SNHG8, SNORA13, SOD2, SOD3, SRD5A3, ST6GALNAC4, STK4,
SUGCT, SULF2, SUSD2, SWSAP1, SYNGR2, SYNPO, SYS1, SYS1-DBNDD2, TBC1D25, TCIM, TCN2, TENT5A, TES, THAP8, TIMP3, TINAGL1, TLR4, TM2D3, TM7SF2, TMBIM1, TMEM102, TMEM179B, TMEM35A, TNFRSF10A, TNFRSF10B,
TNFRSF10C, TNFRSF10D, TNFRSF14, TNFSF9, TOM1, TP53I3, TP53TG1, TSPAN10, TUBB3, TYW3, UBXN6, ULK3, UPP1, VIT, YIF1A, ZMAT3, ZNF219, ZNF226, ZNF474, ZNF503

Down-regulated or lower (442):
A1BG-AS1 AAGAB ABCA2 ABCC3 ACSS3 ADAM10 ADAM12 ADAR ADCY9 AGK AMBRA1 AMPD3 ANKRD26 ANKRD28 ANKRD36 AP2B1 APBA2 APCDD1L APLF ASPM ASXL2 ATF7IP2 ATG7 ATL2 ATP2C1
AUTS2 B3GALNT2 BBS5 BCAS3 BCLAF1 BDKRB2 BLM BRCA1 BRCC3 BROX BUB1 BUB1B C21orf58 CALU CCBE1 CCDC14 CCDC88A CCNE1 CDC25C CDC7 CDCA7L CDIN1 CDK5RAP2 CDKN2C CDKN3
CELF2 CEMIP CENPE CENPF CENPP CEP152 CEP192 CEP20 CEP295 CEP350 CEP41 CEP44 CEP57L1 CEP83 CEP97 CHAF1A CHRM3 CIT CKAP2L CLCN5 CNTLN COBLL1 COG5 COL11A1 COPG2
COX10-DT CPAP CPNE1 CPNE7 CSPP1 CTNNA1 CUL9 CWC27 CWF19L1 DDX11 DHX9 DIAPH2 DIP2B DLEU2 DLGAP5 DMXL2 DNAAF10 DOCK7 DPF3 DRC8 DSCC1 DST DTL E2F2 E2F8
ECT2 EFHC1 ELOVL2 EML4 EPG5 ERBIN ERFE ESCO2 EXOC4 EXOC6B FANCB FANCD2 FANCI FANCL FAP FAR2 FARS2 FCMR FER FGF5 FIRRM FKTN FOSL1 FOXJ3 FOXQ1
FTO FTX FUBP1 GIGYF2 GLYATL2 GMPS GNS GOLGA8A GPATCH1 GREB1L GRIA4 GUF1 H1-3 H2BC12 H3C15 HACD3 HAUS5 HDAC4 HEATR5B HECW1 HELZ HERC1 HERC4 HIPK2 HMCN1
HMGB2 HMMR HNRNPH1 HS3ST3A1 HSD17B4 HTRA1 HYCC1 IARS1 IER5L IFT81 IGF2BP3 IL15 IL4I1 ILRUN INVS IQCC IQGAP3 IRAK3 ITGA6 ITGB3 ITGB3BP ITPR3 KALRN KDM6A KIAA0232
KIF14 KIF18A KIF18B KIF20B KIF24 KIF2C KIFAP3 KIRREL3 KNTC1 KYNU LAMA3 LARP1B LCORL LEF1 LIMK1 LIN52 LIN7A LINC-PINT LINC01204 LPIN1 LRP1B MAGI2 MAP4K4 MARCHF3 MCM3
MFN1 MICU1 MIER3 MIPEP MIR138-1 MIR3193 MIS18BP1 MITF MKI67 MLLT3 MNAT1 MND1 MNS1 MORF4L2 MSH2 MSH5-SAPCD1 MSRA MTIF3 MTR MYO6 MYOF MYPN NAA35 NALF1 NAV2
NCAPD2 NCAPH2 NEK7 NID1 NIN NIPBL NME7 NPHP4 NPIPB5 NPTX1 NR1D2 NT5C2 NT5DC3 NUBPL NUDT21 NUF2 NUP107 NUP43 NUP50-DT NUP62 NVL OBI1 ODF2 OLA1 ORC1
ORC3 OSBPL8 OSR1 OXTR PABIR3 PAPSS2 PARPBP PATJ PCM1 PCNT PCNX1 PDE1C PEMT PGAP1 PHF14 PIBF1 PIGK PKN3 PLCB4 PLPP3 PLXNC1 POLD3 POLR2J4 POSTN PPARG
PPP1R12A PPP2R3A PPP6R3 PRKAR1B PRKD1 PRR11 PRRC2C PSD3 PSMC3IP PSME3IP1 PSPC1 PTPRM PUM3 PUS7L R3HDM2 RAB15 RAB3B RAB8B RABGAP1L RABL6 RAD51B RAD54B RANBP17 RAP1GDS1 RBBP8
RBL1 RBM12 RBM3 RBMS3 RC3H1 RFC3 RFT1 RGS20 RIGI RIPOR3 RMI1 RNF121 RNGTT RNU5B-1 RNU5D-1 RNU5D-2P ROCK2 RORA RRM1 RTF2 SACK1D SAMD12 SAMD4A SCN8A SECTM1
SENP7 SEPTIN11 SH3D19 SIMC1 SIPA1L1 SIPA1L3 SIRAL1 SIRAL2 SLAIN2 SLC23A2 SLC25A39 SLC25A51 SLC35F5 SLC38A1 SLC38A6 SLC38A9 SLC4A8 SLC7A11 SLC7A14 SLF1 SLX4 SMC4 SMCHD1 SMG1P1 SMYD3
SNAI2 SNRNP200 SNRPB SOAT1 SPAG5 SPC25 SPECC1 SPEG SPHK1 SPHKAP SPPL2B SRGAP1 STK3 STK32B STK36 STX8 SUGP2 SUPT3H SYNE2 SYNJ2 SYT14 SYTL4 TACC3 TANGO6 TBC1D19
TBL1X TCF7 TCTN2 TENM3 TENT2 TENT5C TEX30 THOC2 TICRR TMED8 TMEM120B TMEM237 TMPO TMTC2 TNIK TNRC6B TOP2A TOP6BL TOX TPM3P9 TPX2 TRAF3 TREX1 TRIP13 TRMT9B
TRMU TRPC3 TRPS1 TTC28 TTC7B TTF2 TTK TTLL5 TUBB6 TXNRD1 TYRO3 UBAP1 UBE2H UBLCP1 USP33 USP40 UTRN VTI1A WNK1 XRCC2 XRCC4 ZCCHC7 ZDHHC14 ZEB1 ZFHX4
ZGRF1 ZNF207 ZNF215 ZNF24 ZNF367 ZNF385D ZNF525 ZNF536 ZNF652 ZNF674-AS1 ZNF702P ZNF724 ZNF761 ZNF83 ZNF888 ZWILCH ZYG11A

Gene set: A1BG-AS1-ASO_G0268895_01-DEGs
